Amantadine-220 mg/kg in Water-Rat-Liver-3d
Rattus norvegicus, Enrichr library DrugMatrix

Set type: genes differentially expressed in rat or human cells and tissues after a compound
Resource: https://ntp.niehs.nih.gov/drugmatrix/

Up-regulated or higher (332):
Aadac, Abca8a, Acaa2, Acadl, Acadm, Acly, Acsl1, Acsm2, Acss2, Acta2, Adh1c, Adhfe1, Adi1, Adora3, Adtrp, Agt, Ahcy, Ak2, Akap4, Akr1c14, Alas1, Alpk3, Ang, Anpep, Aopep,
Apoa1, Apoa2, Apoa5, Apoe, Araf, Arf4, Arl8b, As3mt, Asgr2, Aspg, Asxl1, Tat, Atf3, Atp1b1, Atp5f1a, Atp5mc1, Atp5mc3, Atp5mf, Avpr1a, Azgp1, Banf1, Btg2, C5l1, Calm2, Canx,
Capn15, Cdc50a, Cdkn1a, Cebpa, Cebpd, Cept1, CES5, Chac1, Chchd3, Chka, Chrnb3, Chst10, Cidea, Cldn3, Clk4, Clpx, Cltc, Cmbl, Cmpk1, Cnot10, Commd6, Comt, Cox18, Cox7b, Cox8b,
Cpq, Cpt1a, Crem, Crmp1, Crot, Cs, Cstb, Ctsl, Cyb5a, Cycs, Cyp17a1, Cyp1b1, Cyp2a2, Cyp2c6, Cyp3a18, Cyp3a23-3a1, Cyp7a1, Dapk1, Decr1, Depp1, Dgat2, Dio1, Dnase1l3, Dohh, Dpys,
Dram2, Dstn, Dusp2, Ehhadh, Eif3h, Emc3, Enc1, Etfb, Ets2, Faap24, Fabp1, Fabp4, Fahd2a, Fasn, Fbxw5, Fetub, Fmo5, Foxa3, Fth1, Fzd5, G6pc1, Gadd45a, Gchfr, Gck, Ggh,
Ghdc, Gldc, Glod5, Grhpr, Grpel1, Gsta2, Hadh, Hdac1, Herpud1, Hhex, Hmga2, Hmgcr, Hnrnpm, Hp, Hspe1, Htra1, Ibsp, Icam1, Id2, Ifrd1, Il6r, Inhbe, Insig2, Ivns1abp, Katnbl1,
Kcna2, Kctd6, Kdm5b, Khk, Klf6, Klf9, Klkb1, Ldha, Ldhal1, Ldlr, Lipc, Lrp11, Lypla1, Mat1a, Mdh2, Me1, Mfsd2a, Mgat1, Mgat4b, Mmp2, Mpc1, Mrpl16, Mrps5, Mtss1, Myc,
Ndel1, Ndfip1, Ndufa5, Ndufb10, Nfib, Nlgn2, Nptxr, Nr1h4, Nudt4, Nupr1, Osbpl9, Pabir1, Papss1, Pck1, Pdcd2, Pdk4, Pdlim1, Pecr, Per1, Perp, Pfdn1, Pigr, Pkdcc, Pklr, Pld2,
Plekhb1, Plpp3, Pnpla2, Pnrc1, Polg2, Popdc2, Ppcs, Ppp1ca, Ppp1cb, Ppp1r3c, Ppp2ca, Ppp4r3a, Proc, Prodh1, Psma2, Psma4, Psma5, Psmc4, Psme1, Ptpn21, Pttg1ip, Pxmp2, Pxmp4, Rab17, Rab5if,
Rai14, Rapgef5, Rarb, Rbm39, Rbm8a, Rbp1, Rcl1, Rdh7, Retreg1, RGD1561181, Rgs2, Rnase4, Rnaset2, Rnf139, Rpl10, Rpl10a, Rpl12, Rpl29, Rpl32, Rpl35a, Rpl39, Rps10, Rps11, Rps15, Rps17,
Rps19, Rps20, Rps3a, Rps5, Rps6, Rps7-ps20, Rps8, Rpsa, Rrp7a, Rtcb, Rufy3, Samm50, Sar1b, Scn4a, Sds, Sephs2, Serpina10, Serpina3m, Serpina3n, Serpini2, Sert1, Slc16a1, Slc19a2, Slc22a7, Slc25a25,
Slc2a2, Slc34a2, Slc38a2, Slpi, Smad5, Smim7, Snrnp25, Sparc, Spon2, Spp2, Sqor, Srd5a1, Srsf11, Stard10, Stmp1, Sult1a1, SULT1C1, Sult1e1, Sumo3, Tacr1, Tardbp, Tfrc, Tgfbr1, Tgoln2, Timm13,
Tmed7, Tmed9, Tmem14c, Tmem150a, Tmem176a, Tmem256, Tnf, Tob2, Tpm4, Tpt1, Trak2, Tsc22d1, Tsc22d3, Tsku, Tspan12, Ttn, Ube2g2, Ubl3, Ucp1, Ugdh, Uqcrc2, Uqcrh, Vkorc1, Vmp1, Vps51,
Vtn, Wbp1l, Ywhah, Zfhx4, Zfp189, Zfp354a, Zfp36

Down-regulated or lower (268):
Amfr Xpo7 Trap1 Ube2l6 Cd1d1 Txn1 Clu Ebp Lias Gbe1 Sult2a1 Psmb9 Med25 Mogs Mocs1 Sh2b1 RGD1564906 Fbxo9 Aox1 Ctdsp1 Cdipt Fkbp11 Csrp1 Fabp7 Cisd1
Serpina3c RGD1565157 Cela1 Slco2b1 R3hdm2 Cops9 LOC685548 Phb2 Ccl6 Pgap6 Osgin1 Shmt2 Tmt1a Uso1 Pitpnb Hrg Psmg1 Nqo1 Lamp1 Ca3 Echs1 Eci3 Slc6a13 P4hb Fgb
Nit1 Ddc Tubb4b Foxa2 Pbld1 Tcp1 Ndufb11 Cpb2 Rere Dhtkd1 C4bpa Prdx4 Pgrmc1 Zfp36l1 Pemt C9 Cyp2e1 Serpind1 Acadvl Ccdc47 Slc22a1 Cox7a2l Enpp2 Churc1 Ubqln1
Gsap Eif5 Rarres2 C1qa Smpd1 Hacl1 Map2k5 Retsat Rab29 Glyatl2 Rhot1 Nsdhl Gars1 Ube2z Bsg Pdia4 Anapc5 Copz1 LOC120101643 Gabarap Rpl23 Puf60 Swi5 Cth Baat
Ldhd Use1 Gk Pdia3 Yrdc Lrpap1 C13h1orf115 Selenop Tmpo Polr2g Atp5mc2 Tpp1 Cxcl9 Usp18 Aif1 Orm1 Rmnd5a Selenbp1 Mgst1 Oas1k Dctpp1 Wbp2 Gnb1 Isca2 Slc10a1
Manf Smim14 Arhgef19 Lrp1 Furin Tmbim6 Amacr Pmpca Marchf6 Septin9 Mbl1 Stmn1 Pyroxd2 Irf1 Sdhb Fcgrt Serp1 Ufsp2 Cp Plg Alas2 Cavin3 Slc38a3 Ak3 Ugt2b15
Prkd3 Stat2 Cdc42 LOC100910973 Eif2s1 Ccdc126 Gne Slc25a30 Gstm1 Gsta3 Gucy1b2 Tmem205 Plac8 Cd74 Akr7a3 Crym Nipsnap3a C4bpb Nedd8 Psmc2 Sdf4 Fam98a Itih3 Ccs Hprt1 Pnp
Clp1 Gnmt Ephx1 Nit2 Dynll1 Selenow Ctss Cib2 Cyp2c11 Nfe2l2 C17h6orf62-ps1 Gamt Tmem53 Ip6k1 Yipf1 Mrps24 Tubb5 Nr1h3 Psmb3 Dnpep Pon1 HSD3B Tmem147 Adss2 Hal
Dab2ip Cd302 Lgals3bp Macrod1 Helz2 Cxxc5 Rbbp6 Stac3 Hspa5 Ugp2 Mrfap1 Dus1l Tyrobp Dars1 Mrps7 Psmd4 Cisd3 Slc25a10 Ephx2 Acaa1b Glul Snw1 Mgmt C3 Mvk
Hsd17b2 Ftcd Tmem223 Calm3 Scamp4 Csad Alcam Hao2 Apcs Slc22a18 Emc10 Abcc6 Cyp1a2 Urah Rnpep Cxcl12 Prph Creld2 Hspa8 RT1-Da Plcg1 Jade1 Ethe1 Upb1 Lamtor2
Pccb Sec11a Suclg1 Alb Acsl4 G0s2 Psmd2 Lcat Litaf Rnf10 Gstt3 Itih4 Ces1c Nrep Ddx42 Aldh3a2 Mst1
